Set: BRD-A05565054_(2-ethylpiperidin-1-yl)(4-(hydroxydiphenylmethyl)-1H-1,2,3-triazol-1-yl)methanone_PC3_24.0_h_10.0_um
Species: Homo sapiens
Database: Harmonizome dataset LINCS L1000 CMAP Signatures of Differentially Expressed Genes for Small Molecules
Set type: small molecule perturbation
Association: gene-small molecule associations by differential expression of gene following small molecule perturbation
Measurement: gene expression by L1000 assay

Increased expression (65):
1060P11.3 ACAT2 AK4 ALDOC ATF3 ATP2B1 ATP6V0E1 BCAT1 BNIP3 BNIP3L BZW2 CCL20 CDKN1A CXCL1 CXCL2 CXCL3 CXCL5 CXCL8 DDIT4 DHCR24 DHCR7 DUSP1 DUSP5 ENO2 FADS1
FADS2 FASN FDFT1 GDF15 HBEGF HILPDA HMOX1 IDI1 IER3 IFITM1 INSIG1 JUND KRT19 LDLR LOXL2 MAFF NDRG1 NFKBIA NPC1 NSDHL P4HA1 PDGFA PDZK1IP1 PFKFB3 PLAUR
PLOD2 PTGS2 RGS2 SCD SDC4 SLC2A1 SLC2A3 SLC7A11 SOX9 SQLE SULF1 TNFAIP2 TNFAIP3 TRIB3 WSB1

Decreased expression (19):
TGFBR3, NID2, SRPX, SLC26A2, EFEMP1, ADH1B, GATM, ARHGAP29, LAMA4, CCND2, C7, COL15A1, PLA2G2A, A2M, CD93, TCF4, CRYBG1, MGP, ARMCX2
